Set: Perhexiline-12 uM in DMSO-Rat-Primary rat hepatocytes-1d
Species: Rattus norvegicus
Database: Enrichr library DrugMatrix
Set type: genes differentially expressed in rat or human cells and tissues after a compound
Resource: https://ntp.niehs.nih.gov/drugmatrix/

Up-regulated or higher (282):
Hsd3b7 Ca3 Mrpl28 Ddx42 Fn1 Cidea Tagln Cnpy3 Armcx3 Hspb8 Phb2 Eef1b2 Tmem14c Serpina3c Ccn2 Nit2 Gar1 Mgmt Nectin2 Wbp2 Usp5 Tbce Ralbp1 Comtd1 Hprt1
Furin Ppp2cb Fbxo7 Aldoc Fkbp11 Rexo2 Sec22b Cops4 Plcg1 Rbis Cox6a2 Cavin3 Acly Csde1 Casp4 Plpbp Rab11fip5 Minpp1 Dgat2 RGD1561181 Slc17a5 Glod5 Mpp1 Csad Rpl23
Mrto4 Psmd5 Zfp655 Wfdc2 Serp1 Hspa5 Gpnmb Ctsf UGT1A6 Acy1 Atp5mc3 Gclm Grpel1 Slc48a1 Fcf1 Psat1 Gadd45a Slc3a2 Adh1c Hadhb Nlgn2 Bri3 Cnn1 Psmd13 Etf1
Tmem134 Akr1b15 Azgp1 Cyp2c22 Rraga Zfp260 Pnp Ostf1 Alkbh3 Camk1 P4hb Htra1 Atp6v0b Stk10 Scamp4 Acta1 Rpl39 Cox17 Utp3 Lurap1l Npc2 Papss1 Eif4e2 Ndufb8 Lmcd1
Psmc5 Lgals3 Acp2 Prps1 Tmed2 Ndufb11 Tmem147 Rps3a Tceal9 Plk2 Pdia5 Herpud1 Rnase4 Micos10 Bsg Rps11 Tmbim6 Plin3 Atp5mc2 Cd63 Itih4 Mtor Ctbp1 Sncg Tmem214
Ak2 Parl Creld1 C1qbp Med1 Lsm5 Gnai3 Dnajb9 Ptprj Rbm8a Eif5 Actl6a Sdhb Timm23 Ssr2 Naxd Asns Eif2s2 Rps20 Lcp1 Bzw1 Uap1l1 Nupr1 Psma1 Nsa2
Aifm1 Rpl10a Rbm3 Psmd12 Nop53 Fam120a Ugdh Lcn2 Fkbp1a Ran Rybp Dus1l Trir Cxcl16 Atp5mc1 Sod2 Lamtor1 Tmem50a Ppp2r1b Ufsp2 Ngdn Pkig Ctsd Copg1 Skap2
Ubl4a Pdlim5 Gstp1 Creld2 Cnn2 Isyna1 Sec11a Ap2m1 Cav1 Litaf P4ha2 Psmb7 Coa5 Esam Prdx2 Urah Cisd1 Med6 Epcam Ppp2ca Rnf217 Sdcbp Sms Psmc1 Cp
Oxa1l Popdc2 Myadm Ywhag Manf Hbp1 Slc25a3 Anapc11 Rpl6 Samm50 Vps25 Tmem248 Rtcb Myh9 Aox1 Trak2 Pdia4 Apoe Npm1 Pacc1 Rnpep Fhl2 Anapc2 Tmem256 Lamp1
Khk Bex3 Fam107b Tmem222 Rnh1 Mag Galnt2 Plrg1 Gnb1 Actr10 Armc10 Fbxo6 Ccng1 Atp6ap2 Nsun2 Slc39a4 Tes Dennd5a Smim7 Hspa8 Rnf10 Emc10 Dnajc3 Mgat4b Sdf2l1
Pdk1 Cnppd1 Tsx Itm2c Tubb5 Uso1 Mat1a Vdac2 Spcs3 Map2k1 Cuta RGD1565157 Grn Egln1 Cfl1 Shmt2 Pgls Fads1 Dars1 Dnase2b Use1 Nploc4 Pmm2 Sf3b2 Msrb1
Flna Cox5a Pgk1 Adprs Snx3 Sars1 Gusb

Down-regulated or lower (318):
A2m, Abhd2, Acad8, Acadl, Adss2, Adtrp, Agrn, Ak3, Akr1a1, Akr7a3, Alad, Alb, Aldh3a2, Aldh6a1, Ankrd13c, Anp32a, Apcs, Apoa2, Apoc1, Arf4, Arhgap8, Arl2bp, Arl6ip5, Atp5pb, Bms1,
Btf3, C13h1orf115, C2, C3, Calm2, Carhsp1, Ccdc47, Ccl2, Ccl6, Ccni, Cd74, Cdc42, Cdc50a, Cdh1, Cdh17, Cdipt, Cdv3l1, Cfap20, Chordc1, Cib1, Cideb, Cldnd1, Cnot8, Comt, Cops9,
Creg1, Csrp1, Cstb, Ctnnal1, Cxcl11, Cxxc5, Cyb5a, Cycs, Cyp1a2, Cyp2c6, Cyp3a18, Dalrd3, Ddx6, Decr1, Depp1, Dhrs1, Diaph1, Dnpep, Dohh, Dph3, Dusp2, Dusp3, Dynll1, Ebpl, Ei24,
Eif3h, Eif4g2, Ephx1, Ergic1, Etnk1, F10, F5, Fabp1, Fahd2a, Fam162a, Fat1, Fetub, Fmo5, Fth1, G0s2, Gabarap, Gamt, Gbe1, Gc, Gclc, Gda, Glod4, Gpr21, Gstm1, Gsta3, Gtf2b,
Gypc, Havcr1, Hcfc1r1, Hmgn1, Hnrnpa1, Hnrnpk, Hnrnpm, Hp, Hrg, Hsbp1, Hsd17b6, HSD3B, Hspe1, Ifrd1, Ilk, Ints13, Irf1, Irf7, Isca2, Itih3, Jun, Kcna2, Kdelr1, Klf6, Kmt5a,
Ldha, Ldhal1, Ldhd, Lhpp, Lipc, LOC100910973, LOC120101643, LOC120102456, LOC685548, Lsm12, Lsr, Manba, Map3k12, Med25, Memo1, Mfn2, Mgat3, Mgst1, Mif, Mpc1, Mpnd, Mrpl53, Mrps12, Mrps35, Mrps5,
Mrps7, Msl2, Msl3, Msmo1, Mxd4, Ndel1, Ndufa5, Nedd4, Nedd8, Nek7, Net1, Nfe2l2, Ninj1, Nipsnap3a, Nit1, Nme2, Notch2, Nptxr, Nr0b2, Nudt21, Os9, Osbpl9, Osgin1, P4ha1, Pabir1,
Pah, Paics, Palm2akap2, Papola, Park7, Pcbp1, Pccb, Pdia3, Pecr, Pfdn5, Pgap6, Pgrmc1, Phlda3, Pitpnb, Pkdcc, Plaa, Plbd2, Plpp2, Pnrc1, Pole4, Pon2, Ppdpf, Prdx1, Prdx4, Prr13,
Psma2, Psma4, Psmb10, Psmb4, Psmb9, Psmc2, Psmd1, Psme1, Psme2, Psme4, Psmg1, Ptpn11, Pttg1ip, Pyroxd2, Rab5if, Rack1, Rad23b, Rarres2, Rbbp7, Rbp1, Rcbtb2, Rela, Reln, Resf1, RGD1563521,
RGD1564906, Rheb, Rhoa, Rhoc, Rnls, Rpl10, Rpl12, Rpl21, Rpl29, Rpl32, Rpl35a, Rps10, Rps15, Rps17, Rps19, Rps5, Rps7-ps20, Rps8, Rrp7a, S100a16, Sdc2, Selenof, Selenop, Selenow, Serpina3n,
Serpinb9, Sertad2, Sh3bgr, Shfl, Slc22a18, Slc40a1, Smad5, Snrpel1, Snw1, Sod1, Sqor, Srd5a1, Srrm2, Stap2, Stt3b, Stx7, Sult1a1, Swi5, Tacr1, Tagln2, Tap1, Tardbp, Tatdn2, Tbca, Tcp1,
Tent2, Tm4sf4, Tmed7, Tmed9, Tmem205, Tmod3, Tprg1l, Tpt1, Trap1, Trappc13, Trim27, Tsc22d1, Tsc22d2, Tsen34, Tspan31, Tubb4b, Txn1, Tyrobp, Uba3, Ube2g1, Ube2v2, Ube2z, Ubl3, Ubqln1, Ugt2b15,
Uqcrc2, Uqcrh, Vdac3, Vegfa, Vim, Vps51, Vps9d1, Vtn, Wbp1l, Wdr1, Wsb2, Ybx1, Yipf5, Yrdc, Zeb1, Zfp36l1, Zwint
